Organism: Homo sapiens
Source: Harmonizome dataset Carcinogenome Chemical Perturbation Carcinogenicity Signatures
Set type: small molecule perturbation
Association: gene-small molecule perturbation associations by differential expression of gene following small molecule perturbation
Measurement: gene expression by L1000 assay

Increased expression (103):
MAMLD1 TLR4 SPTAN1 CASP2 RPL39L CXCL2 P4HTM PRKCD CSK RRS1 PPARG CLPX ABCC5 EPHA3 CIAO3 CDC45 STIMATE PEX11A IDE GPER1 WDTC1 MAPKAPK5 AICDA SKIC2 MAGEA11
SOCS2 LMCD1 DCBLD2 COL11A1 CLEC4E RNF13 DEFB126 GALR1 DAND5 RYR1 COL8A1 RIT2 RGSL1 SRP9 CHRNB3 TNIP1 BRINP2 CDO1 ZNF804A ALPL FOXN2 GNL3 SLC30A3 WWC2 CD40
CCL18 MTNAP1 UGT2A1 FPR2 S100A5 MDM4 TMEM94 ALDH1B1 SPIN2A KRT37 KLHL9 POLD3 ATP13A3 LIMD2 MARCHF2 GRIA4 TGFA MAT1A TBCCD1 G6PC2 F9 KCND1 CTPS2 FMO3 GRM6
ALDH2 LDHC MEFV PROZ SLC49A3 COQ8A ABTB2 GDI1 GPX5 TXLNG WRNIP1 KCTD14 PEDS1 CEP57 RASSF4 TAS2R7 DUOX2 PHTF1 KRT32 ENTPD1 PRRX1 TLR8 TGFBR1 SCYL2 MAGEB4
OR12D3 CCNF GABPA

Decreased expression (41):
- CCNB2 (cyclin B2)
- DNM1L (dynamin 1L)
- PLK1 (polo like kinase 1)
- HSD17B11 (hydroxysteroid 17-beta dehydrogenase 11)
- C2CD5 (C2 calcium dependent domain containing 5)
- COG7 (component of oligomeric golgi complex 7)
- CDC20 (cell division cycle 20)
- LDHD (lactate dehydrogenase D)
- CNDP2 (carnosine dipeptidase 2)
- MRPS2 (mitochondrial ribosomal protein S2)
- VAT1 (vesicle amine transport 1)
- FABP5 (fatty acid binding protein 5)
- ST6GALNAC2 (ST6 N-acetylgalactosaminide alpha-2,6-sialyltransferase 2)
- DHRS7 (dehydrogenase/reductase 7)
- DERA (deoxyribose-phosphate aldolase)
- TLE1 (TLE family member 1, transcriptional corepressor)
- SNCA (synuclein alpha)
- OXA1L (OXA1L mitochondrial inner membrane insertase)
- DCTN5 (dynactin subunit 5)
- GALP (galanin like peptide)
- GNA11 (G protein subunit alpha 11)
- PAEP (progestagen associated endometrial protein)
- ZBTB24 (zinc finger and BTB domain containing 24)
- FCGBP (Fc gamma binding protein)
- CDC25B (cell division cycle 25B)
- SLC35F2 (solute carrier family 35 member F2)
- PIGK (phosphatidylinositol glycan anchor biosynthesis class K)
- MED21 (mediator complex subunit 21)
- CLASRP (CLK4 associating serine/arginine rich protein)
- PROS1 (protein S)
- IGLL1 (immunoglobulin lambda like polypeptide 1)
- NSF (N-ethylmaleimide sensitive factor, vesicle fusing ATPase)
- HEATR1 (HEAT repeat containing 1)
- ZCCHC10 (zinc finger CCHC-type containing 10)
- TBC1D13 (TBC1 domain family member 13)
- TRMT2B (tRNA methyltransferase 2B)
- MPHOSPH6 (M-phase phosphoprotein 6)
- DNAJC15 (DnaJ heat shock protein family (Hsp40) member C15)
- UQCRC2 (ubiquinol-cytochrome c reductase core protein 2)
- STX18 (syntaxin 18)
- UBFD1 (ubiquitin family domain containing 1)

Set: CRCGN011_HEPG2_24H:G23
quinapril 1.34 um perturbation at 24 h in HEPG2 (Carcinogenome)
